Anti-Viral Based Cd25 Surface GSE114884 1
Mus musculus, Enrichr library RNAseq Automatic GEO Signatures Mouse

Study: GSE114884
Set type: genes differentially expressed between conditions of a GEO RNA-seq study

Up-regulated or higher (250):
1500009L16Rik, Abca2, Abcb6, Adam19, Ago2, Agpat1, Agpat4, Ahdc1, Alg9, Ank3, Ankrd50, Aopep, Arl8a, Asns, Atp13a3, Atrnl1, Bcas1, Bhlhe40, Bicral, Brca2, Btg3, C1qtnf6, Cad, Calr, Casp3,
Cbfa2t2, Cbx4, Ccl3, Ccnb1, Ccnd2, Cd24a, Cd74, Cd8b1, Cdc42bpb, Cdh17, Celf4, Cep170, Cfap91, Cish, Clcn5, Cmah, Cox10, Ctla2a, Ctla2b, Cyp2s1, D16Ertd472e, Dcaf1, Dclre1a, Ddx19a, Dennd1b,
Dennd5a, Dpy19l1, Dsp, Dusp22, Dusp5, Dynlt2a2, E2f8, Ehd2, Eif5a, Ell2, Entpd1, Hlf, Ermn, Ero1a, Fabp5, Fam135a, Far1, Fbxo30, Fbxo42, Fgf18, Ficd, Fkbp4, Fnip1, Focad, Foxp3,
Galnt3, Gatm, Gbp3, Ggh, Glipr1, Glrx, Gm12253, Gm14416, Gm14569, Gm15710, Gm2223, Gm28036, Gm5446, Gm6501, Gm7336, Gm7972, Gm8741, Gnai1, Got1, Gpc1, Gtf3a, Gvin-ps2, H2-T13, H3c4, H4c1,
Hadh, Havcr2, Hk2, Hlx, Hmga1, Cpd, Hsp90b1, Hspb6, Ifitm3, Il12rb2, Il2ra, Il2rb, Il31ra, Ipo11, Itgb4, Itpk1, Jcad, Jun, Kctd12, Kdelr1, Kdelr2, Klf4, Klrk1, Lamc1, Lamc2,
Lpgat1, Lrrc59, Lztfl1, Macir, Mapk6, Mars1, Mast4, Matcap1, Mbnl3, Mcm2, Mcoln3, Megf9, Mettl25, Mgat4a, Mindy3, Mpi, Mt1, Mt2, Mxi1, Myl4, N4bp3, Nat10, Ndst1, Nek6, Nelfa,
Niban2, Noc2l, Nos1, Nptn, Nrbp2, Nup155, Nup188, Osbpl1a, Osm, P2ry12, Pacsin2, Paics, Pgrmc1, Phlda1, Piezo1, Pik3r5, Pkd1l3, Plekhg4, Plk1, Plp2, Pmepa1, Pom121, Pop1, Ppard, Ppp2cb,
Ppp3ca, Prdm1, Prep, Prkar2a, Prmt2ip, Prr11, Prr5, Prxl2a, Ptprk, Rangrf, Raph1, Rara, Rbpj, Reck, Recql4, Rfk, Rhbdf2, Rpl10-ps3, Runx2, Runx3, Rxra, Scamp1, Scap, Sec24a, Sephs1,
Septin11, Serpinb9, Sfmbt2, Sgk1, Slamf1, Slc16a10, Slc16a6, Slc22a8, Slc25a47, Slc35d3, Slc35h1, Slc66a2, Slco4a1, Socs2, St6galnac6, Styx-ps, Sytl1, Tacc2, Tafa3, Tagln2, Tas1r1, Tbc1d2, Tbkbp1, Tbl3, Tex2,
Tmem109, Tmem154, Tmem163, Tmem97, Tnfsf9, Trex1, Trib1, Trp73, Tuba4a, Ube2s, Uck2, Unc13b, Usp46, Utf1, Vcan, Vdr, Wee1, Wiz, Xylt1, Ybx3, Zbed4, Zc3h12c, Zmiz1, Zmiz2, Znrf3

Down-regulated or lower (250):
Abtb3, Acsl3, Acss1, Aff3, Afmid, Akap19, Als2, Als2cl, Ankrd12, Ankrd46, Ap3m2, Arid5a, Armc3, Art2b, Asah2, Asap1, Atp6v1d, Baz2b, Bcl6, Bicdl1, Bnip3, Btg1, Btla, Cables1, Calcoco1,
Calhm6, Card11, Card6, Ccm2, Cd27, Cd3d, Cd84, Cdh23, Cebpa, Cebpd, Clec2i, Clk1, Coro2b, Cotl1, Cpne8, Crebrf, Crppa, Scp2, Ctss, Cxcr5, Cyp2t4, Cyren, Degs2, Dennd2d, Dnah8,
Dnaja4, Dnase1l3, Dnmt3a, Dpp4, Egln3, Egr1, Egr2, Egr3, Elk4, Espn, Evl, F2rl1, Fam43a, Fas, Fmo1, Frat2, Fubp3, Fyb1, Fyn, Gbp9, Gimap6, Gm10145, Gm12693, Gm18752, GM28048,
Gm34727, Gm4535, Gm8369, Gm9795, Gpr18, Grtp1, Gtf2i, H2-K1, Herc3, Hhex, Hivep2, Hpcal1, Iffo2, Ifi203, Ifi208, Ifi209, Ifi213, Ifi27l2a, Ifit1bl1, Ifnar2, Igf1r, Ighd, Ighm, Ikbke, Ikzf2,
Ikzf3, Il11ra1, Il16, Il6ra, Il6st, Irf7, Itpr2, Izumo1r, Jak1, Jarid2, Kdm5b, Klhl24, Lats2, Ldlrad4, Lpp, Map1b, Map4k4, Map7, Meak7, Miso1, Mndal, Mturn, Mustn1, Nmi, Nav2,
Ncoa3, Nfkbiz, Nod1, Nsg2, Nt5e, Nucb2, Oas1a, Oas1c, Oas1g, Oprm1, Id3, Otud1, P2rx7, Pacsin1, Padi4, Pakap, Pank1, Parp3, Parp8, Patj, Pax5, Pbxip1, Pcdhga10, Pcdhga12, Pdcd4,
Pdk1, Pear1, Phactr2, Phyh, Pink1, Plekha1, Plgrkt, Pou2af1, Pou6f1, Ppp1r3f, Pptc7, Mbp, Prkcb, Ptger2, Ptpn11, Ptprc, Ptrh1, Rasgrp1, Rere, Rgs10, Rigi, Rnaset2a, Rnaset2b, Rnf103, Rnf145,
Rnf157, Rnf19a, Rsad2, Sat1, Serinc5, Sesn3, Sgip1, Sgsh, Sh2b3, Sh2d1a, Shisa5, Shpk, Slamf6, Slc15a2, Slc16a5, Slfn1, Slfn5, Smad1, Smad3, Smco4, Smox, Snn, Snx2, Snx20, Snx30,
Sorl1, Sostdc1, Sp100, Sptlc1, Ssh2, St6gal1, Stat2, Stk17b, Synj2, Synpo, Syt11, Tbc1d4, Tcf7, Tcp11l2, Tespa1, Tlr1, Tmem156, Tnc, Tnfaip3, Tnfaip8, Tnfrsf26, Tnfsf14, Tnfsf8, Tox, Tox2,
Traf1, Trbc1, Trdc, Treml2, Trim12a, Trim21, Trim34a, Trim56, Trp53inp1, Tspan13, Tuba3a, Usp32, Usp6nl, Utp14b, Utrn, Vwa5a, Wdr26, Ypel3, Ypel5, Zfp365, Zfp36l1, Zfp773, Zfp831, Zfp874a, Zswim4
